CPC015 A549 24H-cgk 733-10.0
Homo sapiens, Enrichr library LINCS L1000 Chem Pert

Set type: genes differentially expressed after treatment with a drug or compound
Resource: https://clue.io/

Up-regulated or higher (43):
ARHGAP26, CNPPD1, ADH5, CSN1S1, KBTBD2, PRKAG2, ALDOB, CBLL1, CREB1, DNAJC9, MVB12B, CUL5, IRS4, HSD17B11, CST6, BCR, APOE, NOSIP, ARG2, HGH1, FAM149B1, NPC1, BCL6, ALG12, FFAR2,
ADCY9, ADCY2, ATP2B1, PHKB, FAM120A, HDAC6, SH3BP5, HEMK1, KIF15, SNCA, COL4A3, PDE4DIP, TRIM13, ADD3, AAGAB, ADAM20, LSM14A, ALOX5AP

Down-regulated or lower (87):
ABCC6, ABCE1, ADAMTS9, ADGRB3, ADGRE3, ADRA1A, AKT1, AMH, ANKRD2, APAF1, ARAP3, ARHGAP26, ARHGDIB, ARMC8, ARMH3, ASTN1, ATN1, ATP6V1D, AURKA, BATF, BTD, BTN3A1, CCZ1, CD84, CD86,
CDC16, CEP135, CHL1, CNOT4, CYP1A1, DAXX, DDOST, DDR1, DNAH3, EDNRB, EED, EPHB2, FLJ11292, FOLH1, GABRG2, GFI1B, GNB3, GOLGA2, GPATCH3, GPX7, GRK3, GRM1, GSTZ1, GUCY1A2, H2AC8,
HADHA, HTATSF1, IDH3G, IL16, JMJD6, KIFBP, LAGE3, LAMA3, LAMB4, LSR, MBNL1, MELK, MYL9, NR3C1, NRXN2, ODAD2, OPRM1, OXCT1, PRKACA, PRPF4, PSME2, PTPN21, SACK1E, SLC26A1, STAT5B,
STEAP1B, TAPBPL, TASOR2, TGFBR2, TIMM17B, TMCO1, TMT1A, TOR1A, WASF3, XBP1, ZNF862, ZNHIT2
